Organism: Homo sapiens
Source: Harmonizome dataset NIBR DRUG-seq U2OS MoA Box Gene Expression Profiles
Set type: drug perturbation
Association: gene-drug perturbation associations by differential expression of gene following drug perturbation
Measurement: gene expression by RNA-seq

Increased expression (4):
NPC2 MYL6 TRAP1 MUC2

Decreased expression (6):
- NDEL1 (nudE neurodevelopment protein 1 like 1)
- PPARA (peroxisome proliferator activated receptor alpha)
- USP36 (ubiquitin specific peptidase 36)
- RNF41 (ring finger protein 41)
- TMEM33 (transmembrane protein 33)
- TLE1 (TLE family member 1, transcriptional corepressor)

Gene list: BC-57-KZ72_0.01uM
Dose=0.01uM, AMP-Activated Protein Kinase (AMPK) Activators targeting PRKAA1, PRKAA2, PRKAB1 (Novartis, 11360391)
Link: https://pubchem.ncbi.nlm.nih.gov/compound/11360391
